Organism: Rattus norvegicus
Source: Enrichr library DrugMatrix
Set type: genes differentially expressed in rat or human cells and tissues after a compound
Resource: https://ntp.niehs.nih.gov/drugmatrix/

Up-regulated or higher (246):
Abt1, Acaa1b, Acaa2, Acadl, Acadm, Acadvl, Acox1, Adtrp, Auh, Agtrap, Ak3, Akr7a3, Aldh3a2, Aldh6a1, Ankrd13c, Anxa1, Anxa5, Apoo, Araf, Arf4, Arf5, Atp1b1, Atp2b1, Atp5mc3, Atp6ap2,
Atp6v0b, Atp6v1f, Btbd1, C1qbp, C2cd5, Calb1, Ccng1, Cdv3l1, Cela1, Chd1l, Chmp6, Churc1, Ciao2b, Cisd1, Clcnka, Cldn3, Clns1a, Cnn3, Cnot10, Cnppd1, Cops4, Cpt1b, Cryab, Csrp1, Cth,
Ctsf, Ctsh, Cxxc5, Dab2ip, Dao, Dcn, Ddi2, Ddx24, Ddx6, Decr1, Derl1, Dhdds, Dhrs11, Dis3l, Dnpep, Dpm2, Dpys, Dusp7, Echs1, Eef2, Efr3a, Ehhadh, Emc3, Epcam, Eps8,
Erlin1, Etnk1, Fam111a, Fam180a, Fcgrt, Fhl1, Fkbp5, Fnbp4, Folr1, Fth1, Fxyd2, Gamt, Gclm, Ghdc, Gk, Glul, Golga7, Gpx2, Gstp1, Gucy1b2, Hacl1, Hadhb, Hcfc1r1, Hdac6, Herpud1,
HIAT1, Hibadh, Hmgn1, Hprt1, Hrk, Hspb6, Hspe1, Ibsp, Il15, Immt, Inmt, Ivns1abp, Jade1, Katnbl1, Kiaa1191, Lamtor2, Laptm4b, Larp4b, Ldha, Ldhal1, Lgals8, LOC103690178, Loxl1, Ltap1, Lypla2,
Mccc1, Mdh2, Mepce, Mgp, Mrps5, Mtch2, Mterf4, Mtmr11, Napa, Nat8f3, Ndfip1, Ndufb10, Ndufb5, Nme2, Nnt, Npm1, Nprl2, Nr1h4, Osgin1, Pabir1, Pacc1, Pbld1, Pcca, Pck1, Pdk2,
Pdlim4, Pex11a, Pex5, Pfdn5, Phb2, Picalm, Pklr, Plpbp, Plpp2, Pnpla2, Pnrc2, Ppcs, Ppp1cb, Ppp1r1a, Ppp1r1b, Prrt1, Psmc1, Psme1, Ptges, Pyroxd2, Rab5if, Rack1, Rap1gap, Rbbp6, Rbis,
Retsat, Rfc1, Rfng, Rita1, Rpl10, Rpl23, Rps10, Rps20, Rps6, Rps8, Rpsa, Rtl8a, Rwdd4, Sae1, Selenof, Slc22a12, Slc25a10, Slc25a30, Slc30a9, Slc38a2, Slc38a3, Slc39a13, Slc45a3, Snn, Snrpel1,
Snx5, Sorbs1, Spcs3, Spp1, Srsf5, Stard7, Stn1, Stt3b, Sult1a1, Sult1c2a, Sypl1, Tmbim6, Tmed9, Tmem176a, Tmem252, Tmem82, Tmlhe, Tmub1, Tns1, Tomm22, Tomm34, Tprg1l, Trap1, Trappc13, Trmt2a,
Tsc22d2, Tsc22d4, Tsen34, Tspan3, Uba2, Ube2b, Ubl3, Umod, Uqcrc2, Urod, Use1, Vegfa, Vnn1, Vps25, Vps51, Wdr13, Wls, Wsb2, Zfand6, Zfx, Zwint

Down-regulated or lower (354):
Abca2 Abhd14b Acsl4 Acsm2 Acss2 Acta2 Acy1 Acyp1 Adi1 Adora3 Afg1l Agxt2 Aif1 Akr1a1 Akt2 Alb Anapc11 Ankrd10 Anpep Apoc1 Apoe Arpc1a Aspa Atp5f1c Atp5f1d
Atp5pb Atp5po Atp6v0e2 Atp6v1c1 Banf1 Baz1b Bex3 Bkgd Bloc1s2 Bmal1 Bri3 Bsg Btf3 Btg2 C13h1orf115 C18h18orf32 Calm3 Calml4 Canx Capn15 Ccdc12 Ccdc47 Ccl2 Ccn2 Cd302
Cd74 Cdk20 Cisd3 Cln6 Clpx Cltrn Cnot2 Coa5 Col6a3 Comt Copb2 Coprs Cops9 Copz1 Cotl1 Cox14 Cox19 Cox7b Cpeb4 Cpq Cpsf4 Crtap Crym Cryz Cstb
Ctdsp1 Ctsl Cuta Cx3cl1 Cxcl12 Cxcl16 Cycs Dcxr Ddc Ddx1 Defb1 Degs1 Dek Depp1 Dexi Dgkg Dhrs3 Dio1 Dpp7 Dram2 Dusp2 Dusp3 Eci3 Eef1b2 Egf
Ehd1 Eif2s1 Eif3g Eif4g2 Eif5b-ps1 Ephx2 Erp29 Espn Ezr Fads1 Fahd1 Fahd2a Fbln5 Fbp1 Fbxw5 Fibp Flna Fmo1 Fn3k Fos G0s2 G6pc1 Gadd45a Gal Galnt11
Gatm Gclc Ggh Glb1 Glod5 Gnb1 Gprc5c Gpx3 Grhpr Gsr Gsta2 Gsta3 Guk1 Haao Hadh Hao2 Hbs1l Hexa Hmga2 Hnmt Hrg Hsbp1 Hsd11b2 Hspa5 Htra1
Iah1 Igfbp3 Igfbp5 Igsf11 Inhbe Itm2c Jun Kcna2 Khk Kifc1 Klc1 Pnp Lactb2 Lamp1 Lamtor1 Ldhb LOC302085 Lrp2 Lrpap1 Lsm10 Maf Manba Map2k5 Mbd3 Mbtps1
Me1 Mesd Mgst1 Mlycd Mmp2 Mpc1 Mrfap1 Mrpl15 Mrpl17 Mrpl18 Mrpl28 Msmo1 Msrb1 Nap1l4 Ncbp1 Ndrg1 Ndufa5 Ndufaf8 Ndufb7 Ndufb8 Ndufs2 Nek9 Nipsnap1 Nit1 Nit2
Nlgn2 Nptxr Nr2f6 Nrep Nsmaf Nubp1 Nudt16l1 Odc1 Pah Palm2akap2 Park7 Parp16 Paxx Pccb Pdcd6ip Pdia3 Pdzd11 Pecr Pfdn1 Pgap6 Pgrmc1 Phf21a Pitpnb Pkig Plac8
Plcg1 Plekhb2 Pmp22 Pnrc1 Podxl Popdc2 Ppargc1a Ppp1ca Prdx2 Prmt2ip Prodh2 Prph Prpsap2 Prss8 Prxl2b Psat1 Psma2 Psmb3 Psmb7 Psmd4 Psph Pth2r PTHR1 Pts Pttg1ip
Puf60 Rab17 Rarres2 Rbm8a Rdh10 Ren Rexo2 RGD1561181 RGD1564906 RGD1565889 Rhcg Rida Rin2 Rnase4 Rnf10 Rpl10a Rpl12 Rpl32 Rpl39 Rpl6 Rps11 Rps15 Rps17 Rps19 Rps3a
Rraga RT1-Da Rybp Samm50 Scn4a Scoc Sdc2 Sdhb Selenop Septin2 Serp1 Sert1 Sertad1 Sesn1 Sft2d2 Shmt2 Slc16a1 Slc17a5 Slc22a18 Slc22a2 Slc25a3 Slc25a4 Slc29a3 Slc2a5 Slc37a4
Slc3a1 Slc3a2 Slc66a2 Slc7a7 Snw1 Sparc Spp2 Sptbn1 Stmn1 Dst Sumo3 Tagln Tagln2 Taldo1 Tbca Tcp1 Tent4b Tff3 Thada Thnsl2 Timm17a Tmem126a Tmem14c Tmem256 Tmem50a
Tmpo Tnfrsf9 Tollip Tpcn1 Trim28 Trim35 Trir Tsc22d1 Tsen15 Tst Tubb4b Tubb5 Txn1 Txnip Ubqln1 Ugdh Uqcc2 Uqcrh Uso1 Vamp5 Vdac2 Vkorc1 Vps29 Wfdc2 Xylb
Ywhah Zfp36 Zfp36l1 Zfp469

Gene set: Fenofibrate-43 mg/kg in Corn Oil-Rat-Kidney-3d
